Set: CPC019 PC3 6H-BRD-K55116708-10.0
Species: Homo sapiens
Database: Enrichr library LINCS L1000 Chem Pert
Set type: genes differentially expressed after treatment with a drug or compound
Resource: https://clue.io/

Up-regulated or higher (43):
GRM8 HDAC6 EIF1AX ARHGAP22 FBXL12 REEP5 HNRNPH3 APOE COPS8 SMNDC1 ZNF148 CAPN9 JPT2 DNAI2 LINC01565 ARFRP1 ATP2C1 NALF2 EFCAB11 BCL2L10 GABRA6 DHX38 NUCB1 ALDH3B1 CA4
ATF1 NOS3 CAPN10 GPR137 CCL5 CREB1 SPICE1 ACAA2 ARHGAP19 ADAP1 HEMK1 GPR22 LRPAP1 CCR9 EPAS1 INF2 CD8B EHMT1

Down-regulated or lower (14):
TERF2IP, ZXDC, HTR3A, OXCT1, MAPKAPK2, HAX1, HBB, ZXDB, JMJD6, ZWINT, ATXN7L1, DDX3X, MELK, CD84
